# AOF2 (DataSet_03_003)

Organism: Homo sapiens
Source: KnockTF
Method: differential expression after knockdown or knockout of a transcription factor or cofactor; direction is not given

Most changed genes, in the source's order (500):
KDM1A, ACTG2, CPSF6, SI, DHRS2, KLF10, SSBP2, KIF20A, GCG, CD69, BRCA1, PPP3CB, ARHGAP11A, SLC38A2, CCNA2, ZFX, MANEA, BCHE, BAZ1A, ZZZ3, SCN1B, CITED2, MAP3K8, FLNA, RLN2,
DTL, EXO1, NRIP1, ARID1A, ZIC2, PPIP5K2, ETV1, SLC22A3, IGFBP3, SPDL1, ZNF195, NR2C1, MXD1, CDK4, ANTXR1, HNRNPF, ARHGEF12, COLEC12, LMO2, DSCC1, ZNF267, RELN, HERC1, NCOA7, RNF6,
ECM1, FGL2, SIRT1, HNRNPA1, RCN1, APOBEC3B, CDC27, CDC25C, MAF, PHYH, SRSF2, WDHD1, CENPE, PIK3CB, THOC1, OPRK1, RAN, RBAK, EXTL2, PKIB, IRF2, NCK1, MYC, GNAQ, ADARB1,
KLF5, SMAD3, CDK8, KLF4, LIG1, C1D, ZNF177, TIA1, ARF6, ATP1B1, ODC1, RBMX, CCNG2, CAPRIN1, DYRK1A, PATZ1, PTPN12, PRKAR1A, PRIM1, CLK1, GRB10, H1-0, AMIGO2, CTNND1, PCDH11X,
GLRX2, ADAM9, MID1, SLBP, PGRMC1, RASA1, C1orf21, TNFAIP3, FAS, AGL, CDC6, DNTTIP2, NMI, SMC6, CXADR, LRRN1, ARHGDIA, PBX2, SSR1, NAE1, MAP3K11, TFRC, CREBBP, CDC25B, UBE2D3,
PTK2, GALNT3, INSIG1, KRT6C, STK17B, MAPT, KRT8, PRKAR2B, PRKACB, CHAF1B, KDM4C, KHDRBS1, SENP1, CLK2, UXT, PRKDC, INHBB, AGR2, NSD2, MRPL33, CALD1, CAPZA2, ATP2B4, RAD54L2, RPAP3,
IMPA1, TIGD1, MLLT3, ANP32A, HSF1, KDM5D, RNF4, TNFAIP8, SMS, KDM3A, UGDH, RAB6A, ATAD2, CCNG1, MAP4K5, NCOA6, SEPTIN7, NUP58, SSR3, SPHAR, TSC1, NFKBIA, RNF2, ERI2, MERTK,
SMAD7, HMGCR, UBE2E2, APC, NSD1, ACKR3, SMARCAD1, VAPA, ZNF268, HLTF, SMARCA1, TWF1, XPA, ATXN10, GCH1, PPP1CC, OSR2, RBM14, ADAMTS1, IPO5, SYNJ1, SKP1, TRAM2, ACO1, PTPN21,
ZMIZ1, RAD9A, PEG3, PGM2, ACSL3, ZMIZ2, RCHY1, MAPK8, DNAJA1, KAT2B, ACTN4, AATF, NRF1, MAZ, NPAT, TRIM36, LATS2, CRYZ, WASF3, MAPK6, SNRK, ATP2B1, GFER, ANXA2, ALDH1A3,
SEC14L1, PTPRM, NDRG1, UCHL5, DDC, H2AZ1, MDH1, PTPA, TRA2B, RBPJ, PLCB4, ATP11A, GOLPH3, TAF1, TGIF1, PMS1, FKBP4, EIF2S3, COL4A1, GRB14, SLC12A2, PGF, UBE2I, MICAL1, B4GALT1,
SUMO2, MOCOS, SLC12A1, JUP, PTPN11, NR4A1, VCL, PRDX1, YWHAZ, NDUFA12, YWHAH, ITGAV, RAD50, OGT, MCCC2, DYNLT3, GTF2I, TEAD4, JUND, SQLE, SIX1, ROR1, ST7, TRPS1, ABCA5,
EHMT2, PSMA1, NCBP2, NPC1, USP14, ACVR1, MX2, PHLDB2, HPRT1, PDHA1, GLI3, NUDT5, PTEN, ESD, NAPG, KIF5B, COPS3, BPTF, HCCS, CENPQ, ERO1A, SRP19, ZNF318, PSMC3IP, SNX19,
GTF2E1, PAK1IP1, UBE2L3, DSP, SMAD6, F2RL1, PML, VAV3, MUC20, WRN, TRIP4, BTG3, ADH5, DYNLL1, ZNF77, MTDH, BMPR1B, COX5A, SVIL, KCNAB3, TMF1, TCEA1, TSHB, UBA3, UBE2V1,
EIF1, CBX3, CFHR4, ENO2, SORT1, CHD8, SFPQ, DLX1, TUBGCP3, SMARCE1, GCSH, YY1, ST13, CYP3A4, DHCR24, MME, HSF2, SUMO3, COL5A2, RHOU, NCOR2, EGFR, CTNNB1, CCNF, NIPSNAP3A,
IDE, STS, HES1, NUDT4, LONRF1, AKAP12, PSMA6, TAF9, DDB2, HIPK3, HSD17B10, EIF5B, PSPC1, CAMKK2, GPC1, IFIT5, SLC22A1, SEC24A, RAB1A, KDM5B, LRRC14, KRR1, TBP, PITPNB, NAIP,
CTSB, PELP1, PPP2R2A, ATP6V1A, TMED2, TOB2, IL13RA1, TXNIP, NONO, SNX25, MPZL1, KTN1, SEL1L, COPS2, TARBP1, RBBP6, ME2, STXBP1, JADE2, ADSS2, MGAT2, HSD17B6, ATF4, MAN2B1, PIAS1,
IER2, STUB1, RIPK4, NFIL3, HS3ST1, METAP2, ADD3, NSF, OTUD4, RBX1, SS18, KDM5A, CRY1, HSP90AA1, PSMD14, MYCN, ID2, UGT2B15, RNF14, CCT4, BMPR1A, PSMA5, APPBP2, EFNA5, NENF,
HSD17B12, SRCAP, CBLB, PACSIN2, COPS7A, DNM1L, CLDN12, PARK7, CLDN8, CD302, SOX4, XRCC5, ATF3, HMGN3, IFNGR2, ETV6, PTPRR, ARPC3, PPM1D, ARRB2, MEST, CCT7, RCAN1, CTDSP2, RECQL,
CYP3A7, MSH3, HOXC13, SMARCD1, SEC61B, KAT7, SERPINB5, FAM3C, ELL2, UBE2K, ARL1, OCLN, PICALM, CREB3L2, MRPS27, PEPD, DPYSL2, NUBP1, EFCAB6, MAK, ALDH4A1, PDE7A, ACHE, ZNF211, MACROD1,
SNU13, CPS1, EPS15, UBE2V2, RANBP9, AP3S1, RIPK1, CYP51A1, SOCS2, EEF1E1, CYP11A1, HDAC7, EGR3, SERPINI1, SYT1, NCOA4, ZNF184, NMB, RHOB, HERC3, DYNLT1, MRPS6, CBX1, AIMP1, DDX5
